Gene set: MMS19
Species: Homo sapiens
Database: Harmonizome dataset CM4AI KOLF21J CRISPRi Gene Perturbation Atlas
Description: MMS19 nucleotide excision repair homolog (S. cerevisiae).  (NCBI Entrez Gene Database, 64210)
Set type: gene perturbation
Association: gene-gene perturbation associations by differential expression of gene A following perturbation of gene B
Measurement: gene expression by RNA-seq

Increased expression (260):
FAM167B, CNGA4, EPHX4, CACNA1F, PCDH19, MTTP, LRRC55, KCNJ10, GABRR3, TMEM179, RAB3IL1, MAP3K19, TMEM236, AMBP, C4orf17, HSPB2, C6orf163, NGF, XKR3, NPB, ITGB1BP2, RGS11, PCDH20, SPMIP8, RAPGEF3,
F2, GSG1L, PLIN4, REM2, THSD1, SPINK2, HLA-DPA1, MAGEA4, JOSD2, GYS2, SLC5A9, SLC5A1, WDR87, DRP2, TP73, SLC26A7, RXFP2, PI16, OR51A7, SOX10, HORMAD1, FETUB, CEP295NL, XCL1, DIRAS2,
ZNF556, TRIM77, THRSP, CXCL2, TRPV5, C8orf74, ZNF467, RUNDC3A, CCNB3, TMEM100, BMP5, CYP26A1, LRRC63, YY2, KCNJ9, DSG3, AANAT, SAXO5, MGAM, ELOVL3, CSGALNACT1, TMPRSS4, SLC25A2, RTL1, ZNF705D,
HNRNPCL1, DYNAP, LTF, PNLIPRP1, PNLIPRP2, ALX4, SPEGNB, H3-7, PPP1R2C, TERB1, CFAP157, CPLANE2, PHF24, ELFN1, ROPN1B, CAPN9, LTB, DLK1, ASIC4, TMEM229B, OR2A1, FPR3, FPR1, PRB1, FAM3D,
TBX22, NTRK2, PIGZ, HMGCLL1, PCDHA5, LTBP2, SLC22A25, HAL, RGS22, CNTFR, SPDYE16, C1QTNF1, C1QL2, ESR1, SCIMP, ZNF575, ZIC4, LY86, TECTA, HLA-DOB, KCNA6, DNAH10, NLRC4, EXTL1, CST7,
INCA1, ARR3, CPSF4L, IGFBP7, RBBP8NL, ZXDB, EFCAB9, SLC25A34, RUFY4, DOC2B, SMIM22, GP1BB, PCDHGB4, DCLK2, KLHL41, IMPG1, EGR2, CWH43, RGS8, SVOP, HK3, UTS2R, CEL, TEKT5, DNTT,
CALHM1, VSTM5, INSM1, CNTNAP1, TRIM55, CCDC27, SHISA8, PLEKHN1, CLUL1, OPTC, ALLC, MMRN2, DUOXA1, POPDC2, IRX5, PASD1, ANXA8, TTC29, HEPN1, SMPD3, GALNT9, LAMB3, FXYD3, RBP4, VGF,
CHRM4, PRAP1, ICAM2, FGF9, FARSB, ST8SIA4, C22orf31, NR2F1, ARHGAP40, DNAH8, CFAP251, TMEM238, PLP2, SLC29A4, TIMM50, PDGFA, DAZAP2, JARID2, DDX39B, SLC20A1, ACVR2B, TUBB2A, HEATR5A, ZDHHC11B, TNMD,
RPL7A, TXNDC11, SUSD6, RNF40, VMAC, TLE6, RRP7A, NETO1, PAG1, CSNK1G2, DLC1, TMEM205, SEC22A, CHST3, DRC10, TRAM2, TOLLIP, PGF, SCARF1, AP3M1, CUTA, EXOG, GTF3C5, ARL8B, ANKRD50,
RPL14, PCNA, EIF6, CAV1, FXYD1, ZNF440, ZNF775, AACS, KLHL27, VEGFC, LAPTM4A, MACO1, PSAT1, KCNQ1, XBP1, BDH1, SCARB1, NXT1, UBOX5, ZXDC, ECHS1, ZNF763, H3C1, GHR, ACTL6B,
CPEB2, PITPNM3, C19orf18, SH3BGRL2, KLKB1, UFL1, ERCC5, ZNF33B, UCHL5, PLBD2

Decreased expression (139):
SNX12, HHLA1, INPP1, FICD, PCED1A, ELMOD1, DDX47, CACNG4, TRIM54, MIOS, CPLX2, WNT3, TRIM69, GPHA2, NINJ2, DYNLRB1, CLK3, COL24A1, SLCO1C1, P2RY2, CBFA2T3, ARMCX6, RNASE4, WSCD2, CFAP70,
DNAH1, CREB5, NME8, SLC25A20, NPIPA7, NPSR1, DCDC2, SHC2, ECEL1, TIE1, CYB561D1, RBP5, LYST, PDE6G, BCAR3, RGPD6, ZBTB12, DLEC1, CCDC22, CRHR1, UCMA, GPR87, XIRP2, SAMD14, PTCH2,
ACSL1, ABO, H2BC17, C6orf118, TRIM68, CEACAM19, FAM43B, CYP2F1, AXDND1, VILL, ACP7, SCT, CDH12, EPHA5, GRM1, ZNF382, GDF15, ARHGEF10, CAPZA1, KRTCAP2, MPZL3, KCNE3, TBC1D8B, RASSF1, L3MBTL3,
SLC15A3, MMS19, LPXN, ZC2HC1A, ZDHHC20, SAFB, TEX14, ZNF667, TUBB4A, PPP5C, HSD17B8, MDFIC, RPS26, DENND11, PAFAH2, SLC4A10, TFR2, SACK1E, CHST11, PRCC, PEG10, IMPDH1, SH3GLB2, BICD1, CCDC97,
TBK1, PMS2, PET117, BPNT1, CEBPD, MUC12, ID4, NBPF15, CCDC18, ZNF101, ARAP3, BMPR1B, TENT5A, EIF5, CNOT3, B4GALNT4, ENHO, TCEAL7, SPDYE1, KIF9, ANXA11, TMEM141, PPP4R4, FAM86B1, LOXL3,
ALKBH2, BRF1, STK4, SIL1, TUBGCP4, DNAJC25, ATG4B, FGF13, KNSTRN, RRN3, SEMA6B, FBXL13, WASHC2A, RNF126
